# TAK-901_HS-578T

Organism: Homo sapiens
Source: Harmonizome dataset Tahoe Therapeutics Tahoe 100M Perturbation Atlas
Set type: drug perturbation
Association: gene-drug perturbation associations by differential expression of gene following drug perturbation
Measurement: gene expression by RNA-seq

TAK-901 perturbation in HS-578T cell line (Tahoe Therapeutics)

Increased expression (100):
VEGFA, FTH1, FN1, CD44, IGFBP3, MT2A, MYH9, FNDC3B, CDH13, ENO1, EEF2, PABPC1, PLOD2, EXT1, CALR, RPS6, GAPDH, HSP90AB1, NKAIN3, COL6A3, SPOCK1, LDHA, RPS3, PTK2, HSP90AA1,
HSP90B1, HIVEP2, ITGA2, TRIO, MBNL1, ALCAM, NPM1, RACK1, B2M, GOLGB1, MACF1, ZSWIM6, SRRM2, RPL26, CANX, FAT1, RPL7, ASPH, IL6, YBX1, ZBTB38, RPL11, RUNX1, ANKRD11, RAB2A,
WWTR1, GBE1, SP100, MAP4K4, RPL37A, RPL5, ITGB1, PRKDC, RPS19, DCBLD2, NAP1L1, PLEC, HDAC9, BNIP3L, EIF4G1, ATP2B4, RPL19, SON, TSC22D2, EIF1, RPL8, RPL12, NAMPT, AHNAK, PPP1R15A,
APP, CXCL8, VMP1, ST3GAL1, RPS12, RPL36, FLNA, FAM107B, NAV3, NAV2, SLC4A7, SQSTM1, P4HB, SDC2, HSPA8, PGM3, SFPQ, RPL32, RND3, RPS17, RPS8, GOLGA4, ERRFI1, PICALM, ATF4

Decreased expression (100):
COL1A1, COL1A2, TNFAIP3, TIMP3, SERPINE1, HSPA5, SPARC, F3, TPM4, PTMA, LOX, ADAMTS6, GNAS, NDRG1, COPB2, TM4SF1, HLA-B, TIMP1, VIM, APOLD1, KPNB1, ZMYND8, MT1X, PFKFB4, KLF7,
OXR1, CAVIN1, ABI3BP, CALM1, PRR16, RTN4, SCD, TFPI, S100A6, SERINC3, SEMA5A, ABCA1, P4HA2, VEPH1, SQLE, ITGB3, MTSS1, SELENOK, HIP1, TAGLN2, RNF220, EGR1, CYB5R3, TOP2A, SENP7,
ANKIB1, LAMB3, ACBD3, MAGI2, WSB1, SKIC3, PARP14, MARCKS, SERPINE2, NREP, STARD4, CBFA2T2, PLIN3, CHCHD2, PCNP, RARB, AFAP1, KDELR3, PTPN12, ZNF395, CAMK2N1, TRAM1, DLG1, NDFIP1, SLC25A36,
SEC31A, CD109, SLC25A37, ARL6IP1, PAPPA, RPL34, CAV1, GGNBP2, PSMD13, ANKRD27, HMGCS1, DNAAF9, USP3, PRR11, DIAPH3, INSIG1, AP3S1, ZFHX3, IER3IP1, ESCO1, CTSA, HLA-E, RAB5A, ACTR2, PRRC1
